Organism: Mus musculus
Source: Enrichr library HDSigDB Mouse 2021
Set type: gene signatures collected for Huntington's disease research
Resource: https://www.hdinhd.org/

Genes (375):
Abi3bp, Acer3, Acss3, Adcyap1r1, Afdn, Aida, Akap10, Amer2, Ankrd10, Ankrd40, Ankrd44, Anln, Ano6, Antxr1, Antxr2, Ap1s2, Aqp4, Arhgap18, Arhgap21, Arhgap42, Arhgap5, Arhgef26, Arl6ip6, Armc3, Arrb1,
Arrdc2, Arrdc3, Arrdc4, Asxl1, B3gat2, B3gnt5, Banp, Bbx, Bcl2l11, Bcl6, Bdh2, Bmp2k, Bmpr1b, Boc, Bok, Btbd7, C1qc, Cab39l, Cadm1, Camta1, Caps2, Ccnt1, Cd109, Cd36, Cdk13,
Cdk19, Cdk5rap2, Cers1, Cfap100, Cfap126, Cfap300, Cfap43, Cfap52, Cfap70, Cflar, Cgnl1, Chpt1, Chst5, Cimap1b, Cldn11, Clic6, Clmn, Cmtm6, Cnih4, Cntn2, Col27a1, Coro1c, Cotl1, Cp, Cpm,
Crb1, Creb5, Crebrf, Crispld1, Crtap, Cspp1, Cxxc5, Cybrd1, Cyp2u1, Daam1, Dcaf12, Dclk1, Ddr2, Dip2b, Dipk2a, Dlg1, Dll1, Dnah5, Dnai4, Dnali1, Dner, Dock4, Dock5, Dock7, Dock9,
Dst, Dtna, Dtx3l, Dync1li2, Dynlrb2, Efhb, Ehf, Ell2, Elovl7, Emx2os, Enah, Entpd2, Erbb3, Erbin, Ets1, F11r, Fahd2a, Fam107b, Fam124a, Fam167a, Fam181b, Fam81b, Fdft1, Fibin, Fign,
Fkbp5, Fmnl2, Fnbp1, Foxn2, Frmd6, Gab1, Gabrg1, Galnt15, Garem1, Gask1b, Gfap, Gjc1, Gkap1, Glis2, Glis3, Gna13, Gnb4, Golim4, Gprc5b, Gpsm2, Hepacam, Hes6, Hhatl, Hip1, Hipk2,
Hnrnpa2b1, Hnrnpu, Hps3, Hspb8, Hspd1, Ifngr1, Igdcc4, Ikzf2, Il17rb, Il17rd, Ino80d, Irag1, Irf2bp2, Itgb8, Itpkb, Itprid2, Itpripl2, Kansl1, Kat2b, Kat6a, Kcnmb4, Kctd15, Kif1b, Kif5b, Klf6,
Klhl24, Klhl5, Kmt2c, Kmt2e, Krcc1, Larp7-ps, Lats2, Lcor, Ldlrad3, Leprot, Lifr, Lix1, Llgl1, Lpar3, Lpcat2, Lpp, Lratd2, Lrp10, Lrp2, Mafk, Malat1, Maml2, Man2a1, Map3k20, Map3k8,
Map4k4, Masp1, Mast4, Mbnl1, Mcc, Mdm4, Megf10, Mgst1, Mindy1, Mir100hg, Mkln1, Mob1b, Mobp, Mro, Ms4a7, Msi2, Msrb3, Mtmr10, Mturn, Mtus1, Mylk, Mylk3, Nadk2, Nampt, Nasp,
Nav1, Neat1, Nebl, Neo1, Nfia, Nfib, Nfic, Nfix, Nhsl1, Nln, Npas3, Nphp3, Npl, Nudt16, Ogfrl1, Oma1, Osbpl11, Osmr, Papln, Pax6, Pcgf5, Pdk4, Pex5l, Phactr2, Phactr3,
Phyhd1, Phykpl, Pirt, Pld1, Plekha7, Plekhh1, Plxdc2, Pmp2, Pogk, Poglut3, Pou3f2, Ppara, Ppm1k, Ppp4r2, Prdm16, Prex1, Prkar2a, Prkg1, Prrx1, Psat1, Psd2, Ptar1, Ptpn13, Ptpn14, Qser1,
Rab23, Rassf4, Rassf8, Rbbp4, Rbm17, Rbm6, Rbms3, Reep3, Rell1, Rffl, Rftn2, Rfx4, Rgma, Rhobtb3, Rnf135, Rnf182, Rnf19a, Rtkn, Rufy3, S1pr3, Sall1, Sav1, Scaf11, Sema6a, Sfrp2,
Sgms2, Shc4, Slain1, Slc14a1, Slc16a9, Slc18b1, Slc24a4, Slc25a13, Slc25a18, Slc38a2, Slc39a11, Slc40a1, Slc41a1, Slc44a1, Slc44a2, Slc47a1, Slc7a2, Slco3a1, Smad1, Smad5, Smad9, Snorc, Snrpn, Socs3, Sowahc,
Sox2, Spata18, Sptbn1, Spx, Sqstm1, Sspn, Ston2, Synpo2, Sytl4, Tcf4, Tead1, Tekt1, Tgfb2, Tgfbr1, Tgfbr3, Timp2, Tjp2, Tlr4, Tmcc3, Tmed10, Tmtc2, Tmtc4, Togaram2, Tra2a, Trim13,
Trim47, Trim56, Trim59, Trmt13, Trps1, Twsg1, Ube2d3, Uhrf1, Usp34, Usp40, Usp53, Usp54, Vangl2, Vsir, Wasf2, Wdr11, Wls, Yap1, Zbtb20, Zbtb41, Zc3h12c, Zc3hav1, Zeb2, Zic2, Zmat1

Set: Genes Up-Regulated In HD Grade 2 Markers In Human Caudate Nucleus (HG-U133B) GSE3790
Study: GSE3790
